# CPC007 MCF7 24H-BRD-K83213280-10.0

Organism: Homo sapiens
Source: Enrichr library LINCS L1000 Chem Pert
Set type: genes differentially expressed after treatment with a drug or compound
Resource: https://clue.io/

Up-regulated or higher (41):
ATP2B1, CEP76, ITGA5, DNAH6, PNMA2, TRIM13, GRID2, MFNG, CADM4, ZNF821, BTBD2, B9D2, XPNPEP2, AVEN, HDC, ZNF83, ERLIN1, ITGB5, CDHR1, LDLRAP1, STK10, ASRGL1, CNKSR1, DYNC2LI1, APOE,
EI24, ADCY2, HEATR1, AKR1A1, CREBBP, ADH5, SNCA, SLC27A3, IL22RA1, HNRNPA3, ITGA6, GAR1, ATP6V0E1, ADSL, COL4A3, RRP8

Down-regulated or lower (23):
- ACTB (actin beta)
- ACTR5 (actin related protein 5)
- ATP2A3 (ATPase sarcoplasmic/endoplasmic reticulum Ca2+ transporting 3)
- ATP6V1D (ATPase H+ transporting V1 subunit D)
- BAD (BCL2 associated agonist of cell death)
- CCNC (cyclin C)
- CD6 (CD6 molecule)
- CHML (CHM like Rab escort protein)
- CRB1 (crumbs cell polarity complex component 1)
- DEGS1 (delta 4-desaturase, sphingolipid 1)
- DUSP3 (dual specificity phosphatase 3)
- EFCAB14 (EF-hand calcium binding domain 14)
- FKBP1A (FKBP prolyl isomerase 1A)
- FOLH1 (folate hydrolase 1)
- HCG4 (HLA complex group 4)
- JMJD6 (jumonji domain containing 6, arginine demethylase and lysine hydroxylase)
- KNG1 (kininogen 1)
- LAGE3 (L antigen family member 3)
- OXCT1 (3-oxoacid CoA-transferase 1)
- PPID (peptidylprolyl isomerase D)
- QTMAN (queuosine-tRNA mannosyltransferase)
- STAT5B (signal transducer and activator of transcription 5B)
- ZC2HC1C (zinc finger C2HC-type containing 1C)
